GSE158834 2 V 6 PALMITIC ACID HUMAN
Homo sapiens, Enrichr library RummaGEO DrugPerturbations 2025

Study: GSE158834
Set type: genes differentially expressed after treatment with a drug or compound
Resource: https://rummageo.com/

Up-regulated or higher (1435):
ZNF212, ASB13, NHLRC2, CNTRL, MBLAC2, F8A1, METTL22, C3orf70, GORASP2, DSTYK, CFAP99, ZNF829, FNBP1, NOXA1, TEDC1, RRP12, ZSCAN30, RASEF, KRTAP19-5, POLR3E, RECQL4, SYNM, ACTN2, GOLGA2, ZNF283,
ZNF813, GTF2B, ZNF91, GIGYF1, SLC12A9, VDR, REX1BD, SEMA4C, GVQW3, RFX1, ENDOD1, RBP7, U2AF1L4, VWA5A, HAP1, SLC25A30, ZNF573, ZNF563, POLA2, FRAT1, ENKUR, EGR1, C2orf68, ZNF846, UBALD2,
COQ10A, WDR19, PPP2CB, GTF3C1, TFCP2L1, DNM2, ZFP62, PTPN23, ZNF275, ATG9A, NRIP1, AGK, STRIP2, ZNF85, SLC6A17, KDM8, WIZ, NOMO3, ZSCAN12, COG1, NSMCE4A, DDX11, AGAP2, IFT46, PHF20L1,
MKS1, CLASRP, DNAJC16, PEX12, HDDC3, GRIN2A, MIB2, GMIP, LZTFL1, GK, ZNF671, TTC31, KCTD6, GOLGA8A, PPP1R13B, RSPH3, SQSTM1, ADORA1, TCHP, HLA-DRB3, PARG, BRMS1L, TMEM214, LRIG1, STK36,
PEX14, GADD45B, PRMT6, EME2, GTF3C5, ZNF33A, PRKD2, PITPNM1, SYDE1, PRRT3, ABHD17A, UMPS, DYRK1A, PIH1D1, ELP2, TRMT2B, FBF1, ATOSB, RNF123, TPCN2, TFDP2, STRIP1, GORASP1, BCS1L, SUSD5,
ZNF485, ERN1, RBM28, UQCC3, FBXW7, ANAPC2, BOP1, TAF4B, GPR135, RPGR, NUDT22, MAP4K2, ZNF697, UHRF2, RBM41, ZNF239, ZNF331, E2F8, NOTCH2NLB, ARMCX5, S100A1, TMED1, ARHGAP27, HEXD, RIPK1,
GEMIN6, GLI4, PYGB, DNAJB2, PWP2, VPS54, AFAP1L2, PRR22, BRD8, SEC31B, KCTD18, AFAP1L1, SERINC2, SUPT6H, PABPC1L, RIC8A, TYK2, TXNRD3, IZUMO4, FAM111B, VPS39, SFI1, VIPR1, FNDC1, SCAF4,
MLYCD, SLC22A7, DOP1A, WIPI1, OLIG1, FN3KRP, COQ5, GPRASP2, USP20, PDHX, GPC2, ATAT1, EPHA7, ASXL1, FAXDC2, STK39, ZNF577, ARMC8, KLHL24, ZNF365, KAT14, EML6, ZNF43, KCTD20, SPOCK3,
PM20D1, NHS, SETD6, PSKH1, TAS2R3, UCKL1, PNKP, ANKZF1, SNAPC2, PLCG1, MAP1LC3A, PIGBOS1, DUSP12, SLC30A3, CACTIN, HMG20A, MUS81, ZNF302, PCDH7, RING1, CENPF, RASSF3, MED29, GDF7, NOM1,
TMEM98, RNMT, TRPT1, FBXO11, ENGASE, ZNF518A, SLC35E2B, ZNF223, SNX5, WFS1, PTGES2, ZNF768, AARS1, F8A3, HCFC1, WDR90, GTF2H4, JMJD7-PLA2G4B, COQ3, ZNF358, MRM1, RASL10B, ZNF23, ULK1, DMPK,
DPYSL4, ZNF354A, IBA57, ZSCAN26, DGCR8, JRK, SLC35A2, MICAL2, ARFGAP2, GRN, CDK11A, VANGL2, GGA2, FBXO10, TTC7A, ZNF28, CENPT, HGS, AMH, TEP1, NDRG4, POGK, TMEM132A, TRAF6, MED16,
CCDC22, SNRNP35, COLQ, HIF1AN, UPF1, POLK, TMEM150A, MAGED4, GPAT4, MAGEH1, TTL, LDLR, IKBKB, SLC4A11, SLC10A3, GPRASP1, GATD1, FASTK, THG1L, METTL18, SRBD1, OGDHL, TARBP2, EXOC8, WHR1,
ABTB1, PKD1, KCNC3, GMPPB, PCDHGB1, CHTF18, LPCAT4, PRPS2, BRD4, MIA3, CDK5RAP3, SRSF5, SH3GLB2, PNPLA2, PDPR, ARHGEF11, ZNF696, SPICE1, ZNF83, ZNF429, PEX11B, NPC1, DNMT3B, GAD1, TUT1,
MAN2A2, ZNF778, ZNF276, PFKFB2, CYLD, KNOP1, FBXL16, LSM14A, KMT2B, FPGT-TNNI3K, PCID2, BRD3OS, ZNF7, RAB3GAP1, BCAN, MAB21L1, ZFYVE27, SLC2A8, CDK20, ZNF568, MICALL2, NLRP11, CCNL2, PCDHGB2, MAN1B1,
CWC25, SOX8, ZNF703, DDX42, EIF2B5, ACTR1B, DCTN1, HS1BP3, PUDP, RSRC2, TPM2, FITM2, SNPH, ACO1, PLK1, PLAGL2, IQGAP3, UBXN11, MFSD12, SPOUT1, TRA2B, KLHL21, ILDR1, DGKZ, RBM6,
ACP2, CREBZF, RTL5, CACFD1, SMG8, LIPH, ZBTB39, VPS4A, TK2, PNN, MIXL1, IFT54, KDF1, SLC26A1, ERAL1, UBE2Z, HOXD9, ST18, SCN3A, LTB4R2, AUTS2, PNPLA7, CCDC149, LONP2, ZNF227,
INO80E, ZIC2, STEEP1, TPGS1, RAP1GAP2, RNF115, TOR2A, EOLA1, ACD, EEF1AKMT2, FHIP1B, ZNF441, NME6, CAPN15, DYNLL1, BRPF3, NATD1, NEIL1, RHOT2, MON1A, DMAP1, VAMP7, KIF3C, SCAND3, CDH10,
HCN2, TRIM3, SNAPIN, FAM229A, HERC2, ASF1A, GABPB1, DNAH17, LAMA4, TMEM201, STK10, SREK1, PCYT1A, STXBP2, RABL6, NUP205, CCDC97, CUEDC1, SIM2, SLC26A6, PSMD2, PHKG2, SLC38A7, CHCHD7, CEP131,
VPS16, ZNF106, CCDC6, LRRN2, MTM1, RBL1, CIRBP, PXMP4, ZNF319, PIDD1, TAF8, RAI1, MEN1, GALT, LENG8, LZTR1, DGKQ, ZDHHC11B, SIRAL1, ACTL6A, SYNRG, BORCS8, HKDC1, CREBRF, PDLIM7,
TRO, UBA5, POMT1, MOB3C, FKTN, SUGP1, CMTR1, SIRT7, KANSL1, MLLT6, TNS4, APEH, BTN2A2, CORO6, VPS52, TTC21A, RBFA, NBR1, AGAP6, PPIP5K1, ZFP41, GOLGB1, ATF6B, PSD2, INTS11,
POLM, GTF3C3, TRAIP, CTSV, ACAA1, GPATCH4, CRELD1, OPTN, PCDHA2, IMPACT, GATA6, HOXC8, ZC3H18, TMCO4, DTD1, GTF2E1, ENKD1, C5orf63, GABBR1, CDK12, ITFG2, TARS2, C2orf92, D2HGDH, NUP93,
ZNF569, CTCF, PSMD3, ROBO3, TMEM120B, TMEM109, STPG3, EXO5, PRNP, KATNB1, RAI2, NADK, SPTAN1, ERCC2, ABCG1, BICRA, PPP2R2C, PIK3C2B, ANTKMT, AGFG1, RIBC1, SAAL1, SRCIN1, COLEC11, CNPPD1,
FBXO27, GMPR, AGAP5, PIF1, TKTL1, ZNF682, POFUT1, CCDC57, ERCC1, ZNF777, GNL3L, SAR1B, H2AC6, LRRC14, CPNE1, RIOK2, DENND11, AGAP9, PIGQ, RCOR2, MXRA8, ATAD3B, FRS3, SNX8, PGAP3,
REPIN1, TFAP4, IFT56, ZSCAN25, ARRDC1, CEP164, H2BC11, NAA40, ATF3, PXK, RHPN1, GOLGA6L9, TRIM56, ATP13A1, NR0B1, PCNT, TEPSIN, PPP1R16A, SALL3, ERICH5, MRPL58, DHX29, SNRNP70, PILRB, HID1,
ZNF181, MRPL54, KIFC2, LATS1, TBX10, CORO1B, NEU3, H1-2, BICD2, OR8H1, LEF1, TMEM177, ZNF224, ZNF19, NEK3, AMACR, ABCB8, SFT2D2, TJAP1, METRN, LEO1, MORN3, TM6SF2, CDAN1, SS18,
IFFO1, CYTH2, HLA-DMB, ZBTB8B, DIS3L2, RBM5, DDX46, CHD6, PGR, ASAH2B, ELAC1, KLRG2, POLR2J3, TRIM52, RBM39, AMDHD2, NPIPA9, FGFR3, CDH26, ABCA7, AAMDC, LAS1L, NDOR1, SCAF8, ABCF3,
TPRG1L, TRIM46, EPG5, KLHL14, SH3BP5, HOXD8, VMAC, NPTX1, ANO8, DMWD, CRAMP1, ZNF30, LTB4R, TOP3B, NPEPL1, PLEKHM2, PRPSAP1, BFAR, CLBA1, ZKSCAN3, SF3A2, ADCK5, REXO5, DEF8, NPIPB4,
HSF4, CRY2, EEF2K, FBXW9, ZNF878, IL17RC, SNX22, GRIPAP1, DPH6, SLC10A1, TNFRSF21, ZNF93, RPS6KA4, FTSJ1, BRD2, MPPE1, ARAP1, SARS2, UNC119, COBLL1, FAM222A, MAN2C1, SRPK3, GOLGA8B, ARMC5,
H2AZ2, ZNF683, ZNF70, ABCD4, EEFSEC, E2F1, FBXL6, ZNF473, CYFIP1, CRIM1, AMBRA1, THRAP3, DMAC1, SFXN2, PLXNB1, SPG7, RNF6, PRDM16, SOX13, ZNF517, PAQR6, ZNF688, H4C15, ANKMY1, ZCCHC4,
GPR52, INSYN1, RRBP1, ZNF445, PGGHG, ITGA3, KAT2A, CASKIN2, CCDC50, KLF11, HNRNPR, LRP2, ZNF888, B4GALT7, ZBTB48, FANCA, PEX13, CLIP4, CDKN2B, FANCC, SLC24A1, SLC29A3, PPP1R37, GANC, C17orf75,
INTS1, RUSF1, THOC7, MINDY1, PPP6R1, IDUA, PLEC, HLF, STK32C, MAPK8IP3, DUSP3, NR2E1, CXXC1, AGRN, PIGO, MITF, C1GALT1C1L, CRCP, BEX2, PCNX3, CRBN, TRAPPC10, MUTYH, MAP4K4, MYH14,
PDIA2, CCDC78, ALKBH8, CCDC24, IFTAP, CYSRT1, PORCN, TTC5, BAIAP2, BTN3A1, ZFTA, TTLL3, CFAP119, EZH2, ARFRP1, HLA-E, SLC16A2, TSSK3, ERBB2, LARP1, SHARPIN, ZNF726, ZNF226, ZNF470, ABCC10,
RFX6, PABPC4, YJEFN3, TROAP, DCPS, BMP8A, NPHP4, SCRIB, FCHSD1, CFAP157, SLC9A7, CASP8, BRD9, PCSK5, TEKTIP1, ZNF701, ZBTB17, TAF15, IKBKG, GZF1, MRPL19, PCDHA3, SLC35A1, DPF1, TRIM62,
EDC4, ILK, ZNF786, THNSL2, TFAP2A, EPM2AIP1, RBCK1, PGBD1, SDAD1, FEM1B, LRCH4, ZDHHC23, TEX14, ZNF33B, HNRNPA2B1, ZNHIT6, F8A2, CDK11B, SGF29, RBM14-RBM4, PRX, GPATCH1, CSRP1, RHBDL1, ZNF320,
RXRB, ATXN7, REPS2, FARP1, FA2H, MAP3K4, ZMYM6, ZER1, FBXW12, ZNF426, FCSK, SLC4A3, B3GALT5, RASGRP2, KLHL36, BBS1, ZWINT, ATF7IP2, CBX8, LY6G5B, LRIF1, RNF214, EML2, ZNF780B, WASHC1,
ZNF550, SGCZ, HCCS, NAT10, SIRAL2, PEX16, NHLRC1, ARK2N, ICAM5, TSPYL2, CEP63, DZANK1, FBXL20, MMACHC, ADARB1, ACSF3, CATSPER1, PKP4, GRIN3B, ZBED5, SLC25A43, RAD9A, SLC25A27, OCRL, SPIN3,
HNRNPAB, EMILIN2, SRSF7, H2BC26, SKIC2, PPIC, OSGEP, ZNF501, XAB2, ARFGAP1, ZNF621, KIF17, KIF18B, CDK5RAP1, ARHGAP21, WBP1L, ARHGAP33, E4F1, NGFR, EPC1, EOLA2, EIF4A2, SOX4, MEGF8, CTBP1,
QSOX2, CALCOCO1, SYVN1, ADAMTS2, SELENON, SEC16A, SPPL2B, CNNM3, SRSF6, DDX5, QPCT, PRDM2, AARS2, ZNF700, RRAD, H2BC21, ZIK1, ZNF595, RAPGEFL1, DSEL, ABCB7, ZNF491, SLC75A1, ZNF589, ZSCAN9,
PLXNA1, PPP2R3B, SMPD1, TRIM28, H6PD, PTGR3, INPP5E, PYDC1, CDH18, C21orf58, DCAF15, ABHD16A, CD209, COPS7B, COL7A1, ZNF879, SENP8, DOK3, ZSCAN16, OLR1, PCBD2, EHMT1, TRA2A, EFNB2, ATN1,
ABRAXAS2, TELO2, MORN1, COL1A1, DDHD2, SGSH, USP7, NBEAL2, ARMC9, ARHGEF5, ZKSCAN4, FAM50B, GABRQ, SEPSECS, HEXIM1, USP54, MCOLN3, ARID1B, KRI1, ANKRD22, TECRL, MYL5, ZBTB38, WDR45, CEP95,
NOP9, MCM3, GNB1, UBOX5, SUPT5H, ACAP3, BRD1, GIGYF2, TRADD, MT1X, FAM193B, AK1, CCDC150, WIF1, ZNF160, ZNF761, PARP6, ZNF652, DRC4, RNF31, MTMR1, RIPPLY3, ZNF334, MGRN1, TRIM17,
GALNT17, LSR, RRP8, ANKEF1, CDCA7, CREBL2, TPRA1, MAPKAPK2, SETD1A, PCSK7, IKZF4, PRR12, LUC7L3, GEMIN5, TUBGCP5, DNMT1, ASIC3, GPR174, DDX39B, CES3, CCNL1, NOL6, MAP3K3, KHDC4, FAM131A,
LETM1, TAMM41, NAP1L3, HAAO, CCPG1, MIGA2, HDAC10, ZFYVE1, FUS, SPAG5, DBF4B, FFAR4, ZNF613, NFYA, UCMA, CEP120, NEK4, MICAL1, HIRIP3, ZNF730, HMG20B, TBCCD1, PSTPIP2, BCORL1, TONSL,
PROSER3, LMNB2, TTC4, TUBGCP3, PRICKLE3, ATF5, SYTL5, LHFPL5, MRNIP, MAP3K6, CLCN4, GGACT, ZSCAN21, STAT1, TP53INP2, LMNA, HAUS5, DYNLL2, DAZAP1, MAT2A, HGSNAT, KLHL29, STX16, ATF6, GINS4,
LASP1, MCOLN1, ARPIN-AP3S2, TIGIT, PNPO, TNFRSF4, ZNF606, NRXN1, VPS9D1, UHRF1, MAU2, RSAD1, HDAC5, PIGW, PRMT7, DHX16, ADAMTS1, CNDP2, CHMP6, ID4, TNK2, RAD52, PTCD1, ANKRD40, DHRS11,
ARHGEF1, POLGARF, NMT2, BSDC1, EIF4G1, S100A13, ZNF22, PET117, NRP1, EVI5L, DCLRE1A, POMT2, MFAP2, FBXO8, UAP1L1, DHRS2, PIK3C3, RNASEH2C, DOCK3, TRIP4, CYP20A1, ARGLU1, PUF60, C2CD5, PLPP5,
NAGK, NPIPB2, MARCHF2, CCDC180, TMEM254, FAN1, WDR11, ARHGEF16, TEX2, PSMG4, TCF15, TAPBP, NECAP2, FAM111A, SCN1B, TAFAZZIN, USB1, ZNF100, TSHZ1, JMY, FAM78A, MMS19, MED23, TSPYL4, ZNF607,
LIME1, USP4, ENTPD6, CTNNBIP1, RSRP1, PLEKHM1, ALKBH6, NUP62CL, EI24, DENND4B, MBD1, SLC49A3, TMEM231, BCL6, MED28, CLDN12, CPSF1, EXOC3, DUSP8, CHORDC1, ZNF629, CTDP1, HOOK2, SPTBN4, ZNF496,
OGFOD3, JUP, SSRP1, TRIP11, CTSZ, WDR55, LPAR2, MTNAP1, MAPKBP1, RBM20, SCAP, ARHGEF19, SLIT2, HYOU1, ZNF525, USP27X, WDR24, TSEN2, SLC33A2, GLYCTK, OAS3, NISCH, PMP22, FYTTD1, ZGPAT,
CEP152, TACO1, NADSYN1, MIS18A, FKRP, RECQL5, RTL10, PPRC1, RNF113A, POLR3C, STOML1, TAF1C, CASC3, SOX2, MRPS26, KCNN4, PRPF18, ZNF440, SNAPC4, TBX1, C20orf96, JUN, ADGRB2, FYCO1, IFT38,
DOC2A, MACROH2A1, WDR91, STAT2, ZNF48, ATG2A, NPIPB15, LRRK1, ZNF354B, HOXA13, SLC2A3, IDH3B, TMBIM1, GBGT1, KMT5B, FARP2, GFUS, CCDC61, ZNF317, UBIAD1, BECN1, EMC1, NOL8, SPACA6, DYRK1B,
VAC14, FGFR1, HARBI1, TAC4, G0S2, HGH1, SKI, SLC25A28, SMARCA2, FZR1, MGA, PINK1, DDX1, WNT2B, TMEM25, WDR75, HECTD3, IFT70B, HFM1, CIZ1, RPS6KL1, SH2B1, CSTF2T, ARHGAP1, MROH1,
TSEN15, SLC37A2, ABCA2, THOP1, AP3D1, ZNF707, PHLPP1, IGSF9B, ZNF433, FBXL2, ZNF780A, CYBC1, NDST2, SPEF2, SLC9D1, ZMYND19, SERPINH1, UBXN6, MARCHF1, ADGRB1, OSBPL7, OTUD5, RHOB, CDK10, LIPT2,
IFT172, SYPL2, FUT3, TRIM45, MOB3A, RBM25, CPSF4, CYB5R1, WNK4, TUBGCP6, CLK3, PXDN, ZNF500, TMEM67, CYB561D1, MBTPS2, VAMP1, ZFYVE28, NXF1, CTNNA1, HEMK1, SLC9A8, IVNS1ABP, GUCY1B1, TUBE1,
TMCO6, HACD4, CYB5R5, EFR3A, TTC14, LHB, UBE2O, TRAPPC14, SERPINB9, TMEM175, ELMO3, TMA16, SLC9A1, MFN2, KLHL17, JAK1, TIGD2, KDM2A, CLCN7, CDC6, VAV1, CHMP1B, BET1L, ARL17B, SLC5A6,
STAG3, HELZ2, COL24A1, TRIM41, NDUFV3, SLC36A1, CHI3L2, NFX1, ZDHHC8, POLR1H, MYEF2, NOAZFP, CCDC102A, UBE2D4, FAAP100, NRIP3, SETD4, BMS1, NICOL1, ALAD, C1orf159, PBXIP1, DNAJC15, RNF216, RNF128,
ZYX, INPPL1, RANBP10, GGA3, ZFTRAF1, USP19, SPATA31H1, ZNF575, RIOX2, ZNF24, PI4K2A, WDR83, VARS1, RAD54L2, AUP1, GOLPH3L, PRR36, PLPP6, EIF5B, CYP2R1, HDAC8, OR10A6, HNRNPUL2, ELL, NPIPA2,
ZNF619, STAT5B, CLSTN1, ZNF841, KBTBD7, ZKSCAN2, SPAG4, TMEM86A, A3GALT2, GTPBP2

Down-regulated or lower (262):
MFHAS1, OTUB2, TSPAN2, DDX24, MGST1, ALDH1A2, XPO7, LRATD2, TRHDE, GDF11, DPYSL2, RAB23, TNFRSF10A, COCH, PLOD2, PGF, CMAS, CD99, ACOT2, EXTL3, GFRA1, PPP4R3A, NEFM, SCIN, HOXC11,
UPF2, TMED2, SECISBP2, APOBEC3C, TVP23B, ATG5, HSP90AA1, SENP1, SLC39A14, LOX, SEPHS1, LONRF1, CPNE7, NEK9, ADIPOR2, GPBP1L1, TMED10, AP1S2, GEMIN4, NXN, HSCB, CFL2, ING1, PRPSAP2, GNG4,
PDPK1, PLS1, IDI1, BNIP3L, VPS33A, SNAP29, PLPP6, TXNRD1, ETV1, PTCHD1, NIPSNAP2, FABP5, CXCL16, SC5D, PNPLA6, ASDURF, PTGES3, MAPK1, SUPT16H, CLN5, NDNF, SREBF2, SHLD2, CCDC51, EXD2,
BRI3BP, CYB5D1, PAFAH1B1, RBMX, PNMA1, CAPN2, TNFRSF10D, REEP4, PRDX3, INTS10, PPFIA2, PGRMC2, ATP6V1B2, PINX1, HHIP, TSPAN12, FERMT2, SLC16A14, SGCD, ZBTB2, ASS1, CCDC59, ELOVL6, MYBBP1A, GLOD4,
TMEM79, SART3, SARAF, FGF13, FLRT2, NELL2, NBPF15, SULT1A1, MYOM2, MUSK, ALDH3A2, TMEM97, PLEK2, COLEC12, RFLNB, DAND5, FADS2, STC2, PPP2R2A, DCLK1, MTRFR, BAZ1A, ST13, ZNF287, SLC35F1,
PRKCH, FUT8, CSNK1E, DHCR24, MTURN, YY1, POLR1A, TSC22D3, TRIM35, PLD6, AGPAT5, PAPOLA, MIURF, DDR2, WDR3, COX10, METAP1, MOAP1, LARS1, CHD3, PKIA, KLHL22, TBC1D5, MDM2, ZNF335,
CHMP7, CDH15, CAMKK1, TFRC, ZNF395, ZNF286A, GNPNAT1, ELOA, P4HA1, ARMCX2, BMP2, ESYT1, ENPEP, NTN1, FERRY3, SLC39A9, SACK1G, EIF2S3, ANKRD9, GAS7, MSMO1, CNOT7, GNAZ, EIF5, PAX9,
RRP7A, IMMP2L, FDFT1, OXCT1, FCF1, SLC39A10, TENM3, CDH19, THAP1, PHC1, DVL2, CARS2, SCD, SPATS2, CERK, TOP3A, CALCB, SCO1, PCM1, TSPAN7, CHST3, DARS2, ADSS2, TUSC3, ALDH6A1,
COL2A1, ATXN10, RIN3, DLC1, LIN52, NDRG1, FXR2, FKBP14, MAPK8IP2, MIS12, KCTD9, TSR1, PYGL, ZNF143, CCDC25, ALKBH5, BTF3L4, HACD3, CHST11, SLC6A8, MCPH1, MAP2K4, TC2N, LHFPL3, LIMA1,
TNFRSF10B, ACLY, PBX2, BMP1, METTL25, RPP14, TMEM68, CDH11, SLC1A3, INSIG1, AK4, SENP3, CNN3, FAR2, PITPNA, PSAT1, CDCA2, GOLPH3, ID3, TDG, NEFL, PCDHB16, SDC2, HMGCS1, S100PBP,
GRID1, GALNT3, SRXN1, PCP4L1, ELP3, ZNF410, IDH1, EDA2R, SNX6, OTULINL, RACGAP1, ASNS
